Gene set: 3hr imatinib, methanesulfonate salt
Species: Rattus norvegicus
Database: Enrichr library TG GATES 2020
Set type: genes differentially expressed in rat or human cells and tissues after a compound
Resource: https://toxico.nibiohn.go.jp/english/

Genes (95):
- Ablim3 (actin binding LIM protein family, member 3)
- Acaca (acetyl-CoA carboxylase alpha)
- Adipor2 (adiponectin receptor 2)
- Alas1 (5'-aminolevulinate synthase 1)
- Ammecr1l (AMMECR1 like)
- Arl11 (ARF like GTPase 11)
- Arrdc3 (arrestin domain containing 3)
- Aspa (aspartoacylase)
- Bckdha (branched chain keto acid dehydrogenase E1 subunit alpha)
- Bcl2l11 (Bcl2-like 11)
- Bco1 (beta-carotene oxygenase 1)
- C11h21orf91 (similar to human chromosome 21 open reading frame 91)
- Ccbe1 (collagen and calcium binding EGF domains 1)
- Ccdc28a (coiled-coil domain containing 28A)
- Cers6 (ceramide synthase 6)
- Cpt1a (carnitine palmitoyltransferase 1A)
- Cpt1b (carnitine palmitoyltransferase 1B)
- Crebrf (CREB3 regulatory factor)
- Csrp1 (cysteine and glycine-rich protein 1)
- Cxadr (CXADR cell adhesion molecule)
- Cxcl1 (C-X-C motif chemokine ligand 1)
- Dipk2a (divergent protein kinase domain 2A)
- Dph5 (diphthamide biosynthesis 5)
- Dram1 (DNA-damage regulated autophagy modulator 1)
- Edc3 (enhancer of mRNA decapping 3)
- Egr1 (early growth response 1)
- Elovl6 (ELOVL fatty acid elongase 6)
- Enc1 (ectodermal-neural cortex 1)
- Etv6 (ETS variant transcription factor 6)
- Fam91a1 (family with sequence similarity 91, member A1)
- Fasn (fatty acid synthase)
- Fgf21 (fibroblast growth factor 21)
- Foxp1 (forkhead box P1)
- G0s2 (G0/G1switch 2)
- Gpam (glycerol-3-phosphate acyltransferase, mitochondrial)
- Gpat2 (glycerol-3-phosphate acyltransferase 2, mitochondrial)
- Gstt3 (glutathione S-transferase, theta 3)
- H6pd (hexose-6-phosphate dehydrogenase (glucose 1-dehydrogenase))
- Herpud1 (homocysteine inducible ER protein with ubiquitin like domain 1)
- Hook3 (hook microtubule-tethering protein 3)
- Hsd17b6 (hydroxysteroid (17-beta) dehydrogenase 6)
- Hsph1 (heat shock protein family H (Hsp110) member 1)
- Hycc2 (hyccin PI4KA lipid kinase complex subunit 2)
- Hyls1 (HYLS1, centriolar and ciliogenesis associated)
- Icam1 (intercellular adhesion molecule 1)
- Igfbp1 (insulin-like growth factor binding protein 1)
- Igll2 (immunoglobulin lambda like polypeptide 2)
- Inhbe (inhibin subunit beta E)
- Irf2bp2 (interferon regulatory factor 2 binding protein 2)
- Klf2 (KLF transcription factor 2)
- LOC102546432
- LOC102550606
- Ltbp4 (latent transforming growth factor beta binding protein 4)
- Lyst (lysosomal trafficking regulator)
- Mcm10 (minichromosome maintenance 10 replication initiation factor)
- Me1 (malic enzyme 1)
- MFAP1B
- Mid1ip1 (MID1 interacting protein 1)
- Mlf1 (myeloid leukemia factor 1)
- Mt2 (metallothionein 2)
- Mybpc1 (myosin binding protein C1)
- Myl11 (myosin light chain 11)
- Nab2 (Ngfi-A binding protein 2)
- Nr1d2 (nuclear receptor subfamily 1, group D, member 2)
- Oaf (out at first homolog)
- Otub2 (OTU deubiquitinase, ubiquitin aldehyde binding 2)
- Paip1 (poly(A) binding protein interacting protein 1)
- Pklr (pyruvate kinase L/R)
- Pla2g12a (phospholipase A2, group XIIA)
- Polg2 (DNA polymerase gamma 2, accessory subunit)
- Ppara (peroxisome proliferator activated receptor alpha)
- Ppp1r3b (protein phosphatase 1, regulatory subunit 3B)
- Proser2 (proline and serine rich 2)
- Pygm (glycogen phosphorylase, muscle associated)
- R3hdm2 (R3H domain containing 2)
- Rab30 (RAB30, member RAS oncogene family)
- Rad23b (RAD23 nucleotide excision repair protein B)
- Rasd1 (ras related dexamethasone induced 1)
- Robo2 (roundabout guidance receptor 2)
- Rpp38 (ribonuclease P/MRP subunit p38)
- RT1-CE5 (RT1 class I, locus CE5)
- Sdc4 (syndecan 4)
- Setd5 (SET domain containing 5)
- Slc25a33 (solute carrier family 25 member 33)
- Smad7 (SMAD family member 7)
- Smpx (small muscle protein, X-linked)
- Spag9 (sperm associated antigen 9)
- Spring1 (SREBF pathway regulator in golgi 1)
- Ssx2ip (SSX family member 2 interacting protein)
- Sult2b1 (sulfotransferase family 2B member 1)
- TCPM1
- Tle1 (TLE family member 1, transcriptional corepressor)
- Tuba4a (tubulin, alpha 4A)
- Zfp770 (zinc finger protein 770)
- Znrf1 (zinc and ring finger 1)
